# CRCGN017_MCF10A.TP53.M_24H:D09

Organism: Homo sapiens
Source: Harmonizome dataset Carcinogenome Chemical Perturbation Carcinogenicity Signatures
Set type: small molecule perturbation
Association: gene-small molecule perturbation associations by differential expression of gene following small molecule perturbation
Measurement: gene expression by L1000 assay

tretinoin 1.11 um perturbation at 24 h in MCF10A.TP53.M (Carcinogenome)

Increased expression (26):
- TCEA2 (transcription elongation factor A2)
- HOXA5 (homeobox A5)
- EPHB2 (EPH receptor B2)
- MAMLD1 (mastermind like domain containing 1)
- LGMN (legumain)
- IL1B (interleukin 1 beta)
- ABCC5 (ATP binding cassette subfamily C member 5)
- NRIP1 (nuclear receptor interacting protein 1)
- FHL2 (four and a half LIM domains 2)
- CCL2 (C-C motif chemokine ligand 2)
- PDLIM1 (PDZ and LIM domain 1)
- DNAJB1 (DnaJ heat shock protein family (Hsp40) member B1)
- PLSCR1 (phospholipid scramblase 1)
- NFKBIE (NFKB inhibitor epsilon)
- PLAT (plasminogen activator, tissue type)
- RBP4 (retinol binding protein 4)
- HOXA4 (homeobox A4)
- LHX6 (LIM homeobox 6)
- RIPPLY2-CYB5R4 (RIPPLY2-CYB5R4 readthrough)
- AGR2 (anterior gradient 2, protein disulphide isomerase family member)
- SLC5A6 (solute carrier family 5 member 6)
- TSPAN6 (tetraspanin 6)
- HERC6 (HECT and RLD domain containing E3 ubiquitin protein ligase family member 6)
- GTPBP8 (GTP binding protein 8)
- PRPF18 (pre-mRNA processing factor 18)
- ELOVL6 (ELOVL fatty acid elongase 6)

Decreased expression (19):
KRT14, RGS2, CHMP4B, NUP85, S100A4, CCNB2, NT5DC2, PIH1D1, MRPS7, TAC4, NRDC, NT5C, KCTD2, SPAG7, BCL2L2, NAT9, XRCC1, RAB5B, FXR2
